Silenced gene: NLGN4X
Species: Homo sapiens
Database: CM4AI KOLF21J CRISPRi Gene Perturbation Atlas, Harmonizome

Up-regulated genes (302):
ABCG5, ABI3, ACAN, ACOX2, ACTA2, ADGRG1, ADGRL4, ADIRF, AFAP1L2, AGBL4, AIFM3, AKR1B15, ALDOB, ALX1, AMH, ANGPTL8, AOC3, APBB3, APOC4, APOH, APOL6, ARHGAP20, ARHGAP27, ARHGAP30, ARHGAP8,
ARL13A, ARSH, ASAH2, ASB5, ASIC1, ATAD3B, ATOH1, ATOH8, ATXN7L3B, AVP, BAHCC1, BATF3, BHLHA15, BIRC3, BMP5, BRDT, BTBD18, C17orf107, C1orf53, CACNA1F, CAPN2, CAPS, CARD9, CCDC163, CCER2,
CCNP, CD226, CD38, CD48, CDCP2, CEACAM1, CEBPE, CFAP184, CFAP45, CHN2, CHRFAM7A, CIMAP2, CLEC19A, CLIC5, CNN3, CNTNAP4, COA8, COL7A1, COX7A1, CPHXL2, CRH, CRHR1, CSTF2T, CTF1, CTSS,
CTXND1, CXorf65, CYBB, CYBRD1, CYS1, DLGAP5, DNAAF11, DOCK1, DPP4, DPRX, ECM1, EEFSEC, EHBP1L1, EML4, ENTPD3, EPCIP, F11, F7, FAIM2, FAM180A, FAM81B, FAM90A12, FAXDC2, FCN3, FGF20,
FITM1, FKBP1C, FOXN4, FXYD2, GABRG1, GAL, GALR3, GARIN6, GCKR, GJA3, GLB1L2, GOLGA6A, GOLGA8R, GP1BB, GPAT3, GPM6B, GPR6, GPR85, GRXCR2, GTF2A1L, GTPBP3, GYPB, HBA1, HBA2, HHEX,
HIPK2, HMCN1, HNF1B, HSD11B1L, HSPA12B, HYAL3, HYLS1, IFITM10, IFT122, IKZF2, IL11, IL16, IL17REL, IL1B, IL22RA1, IL5, INSM1, IP6K3, IQCJ, IRX4, JAM3, JOSD2, KAZALD1, KCNE4, KCNJ16,
KCNJ2, KCNJ8, KCNK9, KCNQ3, KIAA1210, KLK3, KLK4, LCN12, LRG1, LRRC55, LRTM3, LVRN, LY96, LYST, LYVE1, MAFK, MAGEB2, MDH1B, METRNL, MGAM, MKKS, MLKL, MMP3, MOK, MRAP,
MSMP, MT1A, MYADML2, MYLK2, MYO9A, NCAPD2, NDST4, NFIL3, NPFF, NPIPA5, NUGGC, NXPH4, OAZ3, OPRL1, OPTC, OR2AG1, OR4D1, P2RX2, P2RY8, PADI6, PAN3, PAX7, PCDHA3, PCDHA8, PCDHGB2,
PDSS2, PEAK3, PENK, PGM5, PHLDB1, PIK3CA, PITX2, PLEKHD1, PLEKHN1, PLTP, PNMA8C, PPP2R1A, PROZ, PRR35, PRSS21, PTGER2, PTH1R, RAI2, RAN, RASSF10, RDH8, RFPL2, RGL4, RHCG, RHOJ,
RHOV, RILP, RIMS1, RIN3, RNASEL, RNF130, RNF212B, RSPH1, S100A7, SACK1C, SEMA3G, SGO2, SIGLEC9, SIRPB2, SIRPG, SLC10A6, SLC25A45, SLC32A1, SLC35G6, SLC38A12, SLC46A3, SMIM35, SMURF1, SP6, SPINK13,
SPINT2, SPINT3, SPMIP5, SPTLC2, SRRM4, ST18, ST6GALNAC1, STEAP1B, SULT6B1, SYCE3, SYT15, TACC2, TAF4, TAFA3, TAOK2, TAS1R1, TAS1R2, TDRD12, TENT5C, TERB1, TEX11, TFAP2E, TM4SF1, TMEM167A, TMEM171,
TMEM190, TMEM191C, TMEM196, TMEM248, TMEM31, TMEM86B, TMPRSS11D, TNFSF4, TNFSF9, TNNC1, TOMM20L, TRAF3IP3, TSLP, TST, TTC22, TXLNB, UBA7, UNC93A, VPS37A, WDR87, WDR93, ZEB2, ZNF132, ZNF221, ZNF354A,
ZNF467, ZNF84
